# GSE199204,GSE211619 4 V 1 GLUTAMINE HUMAN

Organism: Homo sapiens
Source: Enrichr library RummaGEO DrugPerturbations 2025
Set type: genes differentially expressed after treatment with a drug or compound
Resource: https://rummageo.com/

Up-regulated or higher (1647):
AARS1, ABCA1, ABCA7, ABCB4, ABCD4, ABHD4, ABHD8, ABITRAM, ABL2, ABLIM3, ACAD11, ACADVL, ACAP2, ACBD3, ACBD5, ACER3, ACSF2, ACSL1, ACVR1, ACVR2B, ACYP2, ADAM17, ADAM28, ADAMTS2, ADAMTS5,
ADAP1, ADAR, ADCK5, ADCY1, ADCY6, ADD3, AFF4, AFTPH, AGA, AGAP6, AGO4, AGRN, AHCYL1, AHI1, AHNAK2, AHR, AHRR, AIDA, AK3, AKAP17A, AKIRIN2, AKNA, ALAS1, ALDH1L2, ALDH2,
ALDH3B1, ALG2, ALPK1, AMY2B, ANAPC4, ANGPTL4, ANKFY1, ANKLE2, ANKRA2, ANKRD10, ANKRD12, ANKRD24, ANKRD40, ANKRD49, ANO8, ANXA1, ANXA4, ANXA5, AP1G2, AP3S2, AP5Z1, APBA3, APBB3, APOBR, APOC1,
APOE, APOL1, APOL2, APOL3, APOL6, AQP9, ARAP1, ARC, ARCN1, ARFGAP3, ARHGAP18, ARHGAP26, ARHGEF11, ARHGEF12, ARHGEF3, ARHGEF7, ARID3B, ARID4A, ARIH1, ARL4A, ARL5B, ARL8A, ARMC7, ARMC9, ARRDC2,
ARRDC3, ARRDC4, ASAH1, ASH1L, ASPSCR1, ASS1, ATAD2B, ATF3, ATF5, ATF7, ATG12, ATG13, ATG14, ATG2A, ATL1, ATM, ATN1, ATOSA, ATOSB, ATP10A, ATP10D, ATP11B, ATP2B1, ATP6V1B2, ATP6V1D,
ATP6V1H, ATP7A, ATRN, ATXN1, ATXN2L, ATXN7, AURKC, AVL9, AZIN1, B2M, B3GALT4, B4GALT1, BAG3, BAHD1, BAIAP2, BAZ2A, BBC3, BCL10, BCL11A, BCL11B, BCL2L11, BCL2L2, BCL3, BCL6, BCL7A,
BCL9L, BEST1, BHLHE40, BIRC2, BIRC3, BLTP1, BLVRB, BLZF1, BMF, BMPR2, BNIP1, BOD1L1, BRAF, BRD2, BRD3, BRD4, BRD8, BRIP1, BRPF3, BRWD1, BTG1, BTG2, BTN2A1, BTN3A1, C1D,
C1QTNF12, C2CD2L, C3, C3orf80, C5AR1, C6orf47, C6orf62, C9orf72, CACNA1G, CADPS, CALCOCO1, CALCOCO2, CALHM2, CAMK2D, CAMSAP1, CAMTA2, CAPN2, CAPN7, CARD19, CARS1, CASC3, CASP3, CASP7, CBFA2T2, CBX4,
CCDC146, CCDC149, CCDC158, CCDC174, CCDC28A, CCDC50, CCDC57, CCDC82, CCDC88B, CCDC88C, CCDC9, CCDC93, CCL3, CCL3L1, CCN3, CCNG1, CCNG2, CCNI, CCNL1, CCNL2, CCPG1, CCR1, CD109, CD163, CD300A,
CD36, CD47, CD68, CD70, CD86, CD9, CDC16, CDC20, CDC25B, CDC42BPB, CDC42EP3, CDK11A, CDK19, CDK5RAP3, CDKN2AIP, CDPF1, CEACAM1, CEBPB, CEBPG, CELF1, CEMIP2, CEP120, CEP135, CEP57, CEP95,
CFAP36, CGGBP1, CHD9, CHFR, CHKA, CHMP5, CHPF, CHST7, CHTOP, CIC, CIRSR, CIZ1, CKAP2L, CLASRP, CLCN3, CLCN4, CLDN15, CLDN23, CLDND1, CLIC4, CLIP1, CLIP2, CLIP4, CLK3, CLN8,
CMPK2, CMTR1, CNIH3, CNNM2, CNOT3, COA8, COG3, COL1A1, COL6A1, COL6A2, COL7A1, COLEC11, COLEC12, COPA, COPG1, CORO1B, COX19, CPAP, CPEB1, CPEB2, CPEB3, CPEB4, CPOX, CPT1A, CPT1B,
CR1, CRAMP1, CRBN, CREB3L1, CREB3L3, CREB3L4, CREBBP, CREBRF, CRTAM, CRTC1, CRTC2, CRTC3, CRY2, CRYBG3, CSAD, CSF1, CSGALNACT2, CSNK1D, CSPG4, CSRNP1, CSRNP2, CTIF, CTNNA1, CTSB, CTSL,
CTSO, CTSS, CTTNBP2NL, CUEDC1, CUL9, CUX1, CWF19L2, CXCL10, CXCL11, CXCL2, CXCL8, CYLD, CYP1B1, CYP20A1, CYP27A1, CYTH1, CYTH2, CYTH3, CYTIP, DAND5, DAPK1, DAPP1, DAZL, DBH, DCAF10,
DCAF8, DCP1A, DCTN4, DCUN1D2, DDB2, DDHD1, DDIT3, DDX39A, DDX43, DDX60, DENND1C, DENND4B, DENND4C, DENND5A, DGKE, DGKH, DHDDS, DHX58, DISP1, DLX2, DMPK, DMTF1, DMXL1, DNAAF9, DNAH10,
DNAJB1, DNAJB14, DNAJB2, DNAJB4, DNAJB9, DNAJC1, DNAJC16, DNAJC3, DNAL1, DOCK6, DOK7, DONSON, DPEP3, DPF2, DPY19L4, DPYSL3, DSCAM, DSE, DST, DTWD2, DTX3L, DUSP10, DUSP12, DUSP4, DUSP5,
DVL3, DYM, DYNC1LI2, DYRK1A, DYRK4, DYSF, E2F7, EAF1, ECPAS, EDNRB, EEPD1, EGFL7, EGLN1, EIF1, EIF1B, EIF2AK2, EIF2AK3, ELF2, ELF4, ELK4, ELOF1, EMP1, EMP2, ENC1, EP400,
EPAS1, EPB41L3, EPB41L4B, EPG5, EPHX1, EPSTI1, ERAP1, ERC2, EREG, ERMAP, ERMP1, ERN1, ERO1B, ERP44, ERRFI1, ERV3-1, ETS2, ETV3, F2RL3, FABP4, FAM111A, FAM161B, FAM168B, FAM177A1, FAM193B,
FAM20C, FAM43A, FAM91A1, FAN1, FBRS, FBXL13, FBXL20, FBXL3, FBXO11, FBXO30, FBXO32, FBXO39, FBXW7, FCER2, FEM1B, FERMT2, FERMT3, FGD3, FGFR1OP2, FGR, FHIP1B, FICD, FIG4, FKRP, FLCN,
FLOT1, FLRT2, FLT1, FLYWCH1, FMNL3, FMR1, FN1, FNBP4, FNDC3A, FNIP1, FNIP2, FOXJ2, FOXO3, FOXP4, FRRS1, FRY, FTL, FUCA1, FXR2, FYRD1, FZD4, FZR1, GAB2, GABARAPL1, GABRR2,
GALM, GARS1, GAS2L3, GAS7, GATAD1, GATAD2B, GBP4, GCC1, GCC2, GCLC, GCLM, GDF15, GDI1, GDNF, GFER, GFPT1, GGNBP2, GIGYF2, GIMAP2, GLCE, GMNN, GMPPA, GNA12, GNA13, GNB5,
GNG3, GNPDA1, GNS, GOLGA2, GOLGA3, GOLGA4, GOLGA6L7, GOLGA6L9, GOLGA8A, GOLGA8B, GOLGA8K, GOLGB1, GOLPH3L, GORAB, GPATCH2L, GPATCH8, GPC1, GPCPD1, GPNMB, GPR107, GPR108, GPR183, GPR35, GPR4, GPS2,
GRIN2D, GRINA, GRN, GSDMB, GSR, GTF2IRD1, GTF2IRD2B, GTPBP1, GTPBP2, GUCY1A2, GUSB, H1-0, H2AC6, H3C13, HBP1, HCK, HCLS1, HEATR6, HECA, HECTD1, HECTD4, HEG1, HELZ2, HERC3, HERC5,
HERC6, HEXA, HEXB, HIC2, HIF1A, HINT3, HIP1, HIPK1, HIVEP1, HIVEP2, HLA-A, HLA-B, HLA-C, HLA-E, HLA-F, HMGXB4, HMOX1, HNRNPC, HNRNPLL, HOOK2, HOXA4, HOXA5, HOXA9, HP1BP3, HPCAL1,
HSD17B14, HSD17B4, HSD3B7, HSDL2, HSPA13, HSPA1A, HSPA1B, HSPA5, HSPA6, HYOU1, ICAM1, IDUA, IER3, IER5, IER5L, IFFO1, IFFO2, IFI16, IFI30, IFI35, IFI44, IFI44L, IFI6, IFIH1, IFIT1,
IFIT2, IFIT3, IFIT5, IFITM1, IFITM3, IFRD1, IGF2BP2, IGF2R, IGFBP3, IGIP, IL10RA, IL12RB1, IL1R1, IL2RB, IL4I1, IL6, IL6ST, INAFM1, ING1, INO80D, INPP5F, INSR, INTS3, IQCN, IRAK2,
IRF1, IRF2, IRF2BP2, IRF2BPL, IRF7, IRF9, IRS2, ISG15, ISG20, ITCH, ITGA3, ITGA6, ITGAL, ITGAX, ITGB7, ITM2C, ITPKA, ITPR1, ITPRID2, ITPRIPL2, ITSN2, IZUMO4, JAK1, JAK2, JMJD1C,
JMJD6, JMY, JOSD1, JUN, KANSL1L, KAT6A, KCMF1, KCNE1, KCNE3, KCNT1, KCTD7, KDM3A, KDM4B, KDM4C, KDM6A, KDM6B, KDM7A, KDSR, KHNYN, KIAA0232, KIAA0513, KIF13A, KIF13B, KIF5B, KIFAP3,
KIFC3, KIZ, KLC1, KLC4, KLF10, KLF11, KLF13, KLF4, KLF6, KLF9, KLHDC10, KLHDC2, KLHDC7B, KLHDC8B, KLHL15, KLHL21, KLHL24, KLHL28, KLHL36, KLHL5, KLHL6, KLHL9, KMT2B, KMT5B, KPNA5,
KSR1, LACC1, LACTB, LAIR1, LAP3, LARP6, LATS1, LEMD2, LEMD3, LENG1, LEPROTL1, LGALS3, LGALS3BP, LGALS9, LILRA6, LIMD1, LIME1, LIMS1, LIN54, LITAF, LLGL1, LLGL2, LMNA, LMO7, LMTK1,
LMTK2, LNPEP, LNX2, LONP1, LONRF1, LONRF3, LPIN2, LPO, LPP, LPXN, LRIG2, LRP10, LRP12, LRRC57, LRRFIP2, LRSAM1, LSMEM1, LTA, LTBP1, LYN, LYSMD3, MADD, MAFB, MAFF, MAFG,
MAFK, MALT1, MAML1, MAML2, MAML3, MAN2A2, MAN2C1, MANBA, MAP1B, MAP1LC3B, MAP2K1, MAP2K2, MAP2K7, MAP3K12, MAP3K14, MAP3K2, MAP3K3, MAP3K8, MAP4K3, MAP4K4, MAP7D1, MAPK8IP3, MARCHF6, MARF1, MARK3,
MARK4, MAU2, MBD6, MBNL2, MCM3AP, MDM2, MDM4, MECP2, MED10, MED13L, MED15, MEF2A, MERTK, METRNL, METTL25B, MFAP4, MFSD11, MGAM2, MGAT4B, MIA3, MIB2, MICA, MICAL2, MICALL1, MICB,
MIDEAS, MIDN, MIER3, MINDY2, MITF, MKLN1, MKNK2, MLXIPL, MMAB, MMP1, MMP14, MMP24, MNT, MOB2, MOCOS, MOGAT1, MORC3, MOV10, MPP3, MPPE1, MRNIP, MROH1, MSANTD2, MSMO1, MTCH1,
MTFR1, MTHFD2, MTHFR, MTMR3, MTSS1, MTUS1, MVP, MX1, MX2, MXD1, MYO15B, MYO1E, MYO1G, MYO5A, MYO6, MYO9B, MYOF, MYSM1, N4BP1, N4BP2, NABP1, NAGK, NAMPT, NAP1L1, NAPB,
NBEAL1, NBPF10, NBPF11, NBPF12, NBPF14, NBR1, NCBP3, NCEH1, NCF1, NCF2, NCF4, NCOA1, NCOA2, NCOA3, NCOA7, NCOR2, NDEL1, NDUFA2, NDUFAF5, NEK2, NEU4, NFAT5, NFE2L1, NFE2L2, NFIL3,
NFKB2, NFKBIA, NFKBIB, NFKBID, NFKBIZ, NFXL1, NHSL1, NIBAN1, NINJ1, NIPA1, NIPBL, NISCH, NKTR, NLRC4, NLRP4, NOMO2, NOP53, NOTCH1, NOTCH2, NPC1, NPHP3, NPIPB11, NPIPB5, NQO1, NR1D2,
NR1H3, NR2C2, NR3C1, NR4A1, NRBP1, NSD3, NSMAF, NSUN7, NT5C, NT5C2, NT5E, NUPR1, NXF1, OAS1, OAS2, OAS3, OASL, OCRL, OGA, OGT, OLR1, OPTN, OS9, OSBP, OSBPL11,
OSBPL2, OSER1, OSGIN1, OSGIN2, OSTM1, OTUD1, OTUD3, OTUD7B, OTULIN, OXSR1, P2RX1, P2RX4, P2RX7, P2RY1, P3H2, PABPC1, PACS1, PACSIN2, PAG1, PAN3, PANX2, PAPPA2, PARP10, PARP12, PARP14,
PARP15, PARP6, PARP9, PATL1, PAX8, PAXBP1, PBX3, PBXIP1, PCBP3, PCDHA6, PCDHB16, PCF11, PCGF5, PCMTD1, PDE1B, PDE7A, PDGFA, PDK4, PDLIM5, PDPR, PEA15, PEDS1, PELI1, PELI2, PFKFB2,
PFKFB3, PGM3, PHACTR4, PHC3, PHF1, PHF11, PHF2, PHF21A, PHF3, PHGDH, PHLDA1, PHLDA3, PHLPP1, PI4KB, PIAS1, PIERCE2, PIK3CA, PIK3R5, PIM3, PIP5K1A, PIR, PITPNC1, PIWIL4, PJA2, PKN1,
PLA2G15, PLA2G4C, PLAA, PLEC, PLEKHA2, PLEKHA4, PLEKHF1, PLEKHF2, PLEKHM1, PLEKHM2, PLEKHM3, PLEKHO2, PLIN2, PLPP5, PLPP6, PLSCR1, PLXDC2, PLXNA3, PMAIP1, PML, PMP22, PNISR, PNKD, PNPLA8, PNRC1,
POGZ, POLI, POMK, PPARA, PPARG, PPDPF, PPFIA1, PPIL4, PPP1R12B, PPP1R15A, PPP1R15B, PPP1R18, PPP1R2, PPP1R37, PPTC7, PRDM1, PRDM4, PREX1, PRG2, PRKAG2, PRKRIP1, PRMT2IP, PRNP, PRPSAP1, PRR14,
PTAR1, PTEN, PTGDS, PTGER4, PTGS2, PTPDC1, PTPN14, PTPN23, PTPN9, PTPRU, PYGB, QKI, QRICH2, R3HDM2, RAB11FIP1, RAB12, RAB13, RAB24, RAB2B, RAB31, RAB33B, RAB43, RAB4B, RAB5A, RAB6A,
RAB8A, RAB8B, RABEP2, RABGAP1, RABGAP1L, RAD54L2, RANBP10, RANBP9, RAP2B, RAPGEF1, RARA, RARG, RASA3, RASGRP3, RASSF8, RBBP6, RBCK1, RBM15, RBM33, RBM39, RBM5, RC3H1, RC3H2, RCOR3, RDX,
REC8, REEP3, RELB, RELT, RENBP, RERE, REV3L, RFNG, RGL2, RGMB, RGS1, RGS16, RGS2, RGS3, RHBDF1, RHBDF2, RHOB, RHOBTB3, RHOQ, RIC1, RICTOR, RIGI, RIN2, RIOK3, RIPK1,
RIPOR1, RLF, RMC1, RNF103, RNF103-CHMP3, RNF115, RNF13, RNF138, RNF14, RNF168, RNF169, RNF19A, RNF19B, RNF2, RNF213, RNF216, RNF217, RNF6, RNPEPL1, RP9, RPS6KC1, RRAGC, RRAGD, RREB1, RRM2B,
RSAD2, RSPH3, RSRP1, RTN4, RUBCN, RUNDC1, RUNX2, RUNX3, RUSC1, RUSC2, RXRB, RYBP, S100P, SAFB, SAFB2, SAMD8, SAMD9, SAMD9L, SAMHD1, SAMTOR, SAP30L, SARAF, SARS1, SASH1, SAT2,
SBNO2, SCARB2, SCFD1, SCO2, SCYL1, SCYL2, SDC2, SDCBP, SDE2, SDSL, SEC14L1, SEC14L2, SEC24A, SEC24B, SEC24D, SEC31A, SECISBP2L, SECTM1, SEL1L, SELENOS, SEMA3C, SEMA3D, SEMA4A, SEMA6B, SEPSECS,
SEPTIN10, SEPTIN4, SERAC1, SERINC1, SERPINE1, SERPINE2, SERTAD1, SERTAD2, SETD2, SETD5, SETDB2, SEZ6L2, SFTPA2, SGCG, SGK1, SGPL1, SGSH, SH3GLB1, SH3PXD2A, SH3PXD2B, SH3TC1, SHFL, SHROOM1, SIAH1, SIGLEC1,
SIK2, SIK3, SIN3B, SIRPA, SIRT1, SKAP2, SKI, SKIL, SLAMF7, SLC12A8, SLC17A5, SLC22A15, SLC23A1, SLC25A20, SLC25A24, SLC25A25, SLC25A28, SLC25A36, SLC25A37, SLC26A1, SLC26A11, SLC2A13, SLC30A1, SLC30A7, SLC31A1,
SLC35F6, SLC37A1, SLC37A2, SLC38A1, SLC3A2, SLC43A2, SLC48A1, SLC4A2, SLC67A1, SLC67A2, SLC6A6, SLC71A1, SLC7A11, SLC7A2, SLC8A1, SLFN5, SLK, SLU7, SMAD2, SMAD3, SMAD4, SMAD7, SMAP1, SMIM14, SMIM3,
SMOX, SMTN, SMURF2, SNX29, SNX30, SNX6, SOCS3, SOCS4, SOCS6, SOS1, SOS2, SOWAHC, SOX13, SOX5, SP100, SP140L, SP3, SP8, SPAG9, SPATS2L, SPG11, SPHK1, SPIRE1, SPNS1, SPOPL,
SPPL2A, SPRED3, SPTY2D1, SQOR, SQSTM1, SRC, SRD5A1, SRGAP2, SRGAP2B, SRGAP2C, SRPK2, SRSF4, SRXN1, STAT1, STAT2, STAT5A, STAT6, STC2, STIM1, STK10, STK24, STK4, STK40, STX11, STX12,
STX16, STX4, STX5, STX6, STX7, SUN1, SUPT5H, SWT1, SYF2, SYNDIG1L, SYNE3, SYNJ1, SYNJ2, SYNPO, SYVN1, TAB3, TACC1, TAF1, TAF1D, TAF7, TAOK1, TAPBPL, TBC1D12, TBC1D13, TBC1D17,
TBC1D2, TBC1D3L, TBC1D8, TBCC, TBCK, TBK1, TCAIM, TCEA1, TCF12, TCIRG1, TENT4A, TENT4B, TEP1, TEPSIN, TES, TESK1, TESK2, TET3, TG, TGFBR2, TGIF1, TGM2, THAP5, THBD, THBS1,
THEMIS2, TIAL1, TICAM1, TINCR, TIPARP, TIRAP, TLK1, TMBIM1, TMED5, TMED7-TICAM2, TMEM106A, TMEM127, TMEM135, TMEM170B, TMEM18, TMEM255A, TMEM268, TMEM39A, TMEM41B, TMEM63A, TMEM94, TMF1, TMOD3, TNF, TNFAIP2,
TNFAIP3, TNFRSF10B, TNFRSF14, TNFRSF1B, TNFRSF21, TNFSF14, TNFSF9, TNIP1, TNK2, TNKS, TNPO1, TOB1, TOM1, TOM1L2, TP53BP2, TP53INP1, TPCN1, TPM2, TPM4, TPSAB1, TPSB2, TPSD1, TPT1, TRAF1, TRAF3IP2,
TRAF5, TRAF6, TRAM1, TRAM2, TRANK1, TRAPPC10, TRIB2, TRIB3, TRIM16, TRIM22, TRIM25, TRIM26, TRIM35, TRIM38, TRIM5, TRIM56, TRIM6-TRIM34, TRIM73, TRIM8, TRIP10, TRIP4, TRPM4, TRPM7, TSC1, TSC22D2,
TSC22D3, TSHZ2, TSHZ3, TSPYL2, TTBK2, TTC17, TTC28, TTC39B, TTLL3, TTLL7, TTLL8, TUBB2A, TUBE1, TUFT1, TUT7, TVP23B, TWF1, TXNIP, TXNRD1, UAP1L1, UBA7, UBALD1, UBALD2, UBC, UBE2J1,
UBE2L6, UBE2R2, UBE2Z, UBL4A, UBN1, UBN2, UBR2, UBXN6, UBXN7, UFD1, UHMK1, UHRF2, ULBP2, ULK1, UNC119, UNC5B, UNKL, UPF3A, UPP1, USF1, USO1, USP12, USP18, USP3, USP36,
USP37, USP42, USP47, USP49, UST, UTRN, VAT1, VCAN, VCPIP1, VCPKMT, VDAC2, VDR, VEGFA, VEZF1, VIM, VPS11, VPS13D, VPS26C, VPS37A, VPS39, VWA5A, WAC, WARS1, WAS, WASF2,
WASHC2A, WASHC2C, WASHC4, WASL, WBP1L, WDR26, WDR45, WDTC1, WHAMM, WIPF2, WIPI1, WNK4, WSB2, WWP1, XAB2, XAF1, XIAP, XPOT, XRN1, XYLT1, YAP1, YIPF4, YJU2B, YOD1, YPEL5,
YY1AP1, ZBTB1, ZBTB10, ZBTB18, ZBTB21, ZBTB34, ZBTB37, ZBTB39, ZBTB4, ZBTB41, ZBTB43, ZBTB6, ZBTB7A, ZBTB7B, ZBTB8A, ZC3H11A, ZC3H12C, ZC3H14, ZC3H3, ZC3H6, ZC3H7A, ZC3HAV1, ZCCHC14, ZCCHC2, ZCWPW1,
ZDHHC17, ZER1, ZFAND2A, ZFAND2B, ZFAND3, ZFP36, ZFP36L1, ZFPL1, ZFTRAF1, ZFYVE16, ZFYVE26, ZFYVE28, ZFYVE9, ZIM3, ZMAT3, ZMIZ1, ZMYM2, ZMYM5, ZNF117, ZNF197, ZNF224, ZNF251, ZNF267, ZNF274, ZNF280D,
ZNF317, ZNF331, ZNF358, ZNF366, ZNF44, ZNF516, ZNF521, ZNF592, ZNF621, ZNF687, ZNF699, ZNF703, ZNF746, ZNF777, ZNF805, ZNF862, ZNFX1, ZRANB1, ZSWIM6, ZSWIM8, ZUP1, ZXDB

Down-regulated or lower (1272):
MYC, KBTBD11, TTR, DNTTIP2, MECR, HMBS, DDX1, CHML, TRAF3IP3, MARCKS, HADHA, RFLNB, SDHA, ABCA2, GINS4, PIP4K2B, MRPL11, DOK3, PARP1, CSF3R, ATG7, ABCB10, MLC1, PRPF19, UAP1,
ABCE1, SLC29A1, EIF4H, ATG3, RPUSD3, ANKRD22, BRD9, SLC39A10, GOT2, DEPDC1B, ALG8, ADH5, MDH1, SPECC1, DHFR, ARHGDIA, VRK1, SUPT16H, MARCKSL1, ADGRE2, TMEM109, GATD3, CCND3, MOGAT2, NOLC1,
COX6B1, CHCHD7, STOML2, UBE2V2, SNRPF, MNDA, NCR3LG1, MRFAP1, SAMD1, CGREF1, DNAJC5, GAPDH, U2AF2, ZMYM4, NAGA, TUB, TFDP1, MYO18A, VCP, ILF2, LRRC59, PLCB2, SLC25A10, POGK, SPON2,
PNPO, THRAP3, B4GALT5, CTSA, DNMT1, PIEZO2, YWHAQ, SPART, FAHD2A, BZW2, SNX10, CCNE1, WDR89, FYB1, CCNA1, VAV1, SLC29A4, PPA1, RAC2, FUS, THOC7, FTO, TCTN3, PGRMC1, MARS2,
TYSND1, MCM3, PABIR2, IFRD2, CHID1, RBFA, FAM120A, XRCC2, MRPS7, KDM1A, SRSF3, BCAP31, METTL13, VDAC3, DIDO1, PHKA1, PDAP1, IKBKE, RIOK1, ACD, UXS1, GFM1, UBASH3B, NCLN, NCBP2,
DCPS, NIP7, TICRR, BID, NXT2, EI24, STING1, AK2, TOMM40L, MRTO4, TPM3, DNAJA1, EXOSC7, FBN2, LAMP5, SNRPD3, ARHGEF2, GLRX5, NOP58, RRM2, BSPRY, IPO4, UQCR11, PRDX2, RNASEH1,
COL8A2, TMEM97, DDX23, KARS1, VCL, FKBP4, CLSTN2, ACTG1, KCNA3, KLHDC3, PEX5, SCLY, TMPO, TM9SF2, ECHS1, RAN, SFXN1, SF1, SMARCA4, GALNT15, AP1M1, TMEM106C, DCHS1, HDHD5, DIRAS1,
CDCA7L, SF3B3, AGPAT5, EYA3, RRP12, MAT2A, GJB6, SORD, TRUB2, MS4A3, CCT4, RELL2, KCNQ5, IL6R, GYPC, CDIP1, RAB37, SPTSSA, ATP6V0E2, CYSLTR1, ST6GAL1, RBM14-RBM4, SNRNP70, BMS1, URB2,
YWHAB, CHMP6, PKP4, MFSD2A, MSH6, MGAT5, ARLN, MRPL12, CD74, DNAJB6, EZR, MRPL13, MRPS23, MRPS27, SNX17, HDDC3, RCSD1, MYCBP2, METTL9, NDUFB9, NONO, HRH2, B3GALT6, VPS35, PYCR3,
SYNCRIP, PIH1D1, RASSF2, SSB, XRCC6, GMCL1, EBPL, ABCC4, ZBTB9, SH3D19, FLNB, SUCLG2, PRXL2A, RBM12, LRP3, SELENOF, WDR36, PIK3CG, DENND3, ARMC6, NCS1, COX15, PLAGL2, ISOC2, MYB,
EIF4G3, REXO4, B3GALNT2, TSR1, UTP20, ATP8A2, ALCAM, HMMR, RNF24, RPL3, HSP90AB1, IARS2, CTPS1, HSPA4, APEX1, PRPF8, BLTP2, TMEM164, DZIP1, APRT, TUBB6, RAB27A, PIGU, XPO6, ALDH18A1,
CSTF3, TSPOAP1, ARMC10, SLC39A6, ATP1A4, DAXX, NUDT3, TMC8, MTAP, ATP5PD, GEMIN5, TXNDC5, ATAD3A, BAHCC1, CRLS1, SYK, ERLIN2, CLEC11A, DHX37, S100A9, BEX2, USP32, ACTR3, EIPR1, ANP32E,
CIAPIN1, CHST2, COA4, MRPL30, COPG2, WDR5, RPE, PRKCB, GPRIN3, ARHGAP30, PSMD13, SNN, HNRNPD, OAF, MTCH2, MID1IP1, RBBP7, RPL7A, PGAP4, ATP5F1B, CNN2, MRPL20, PTGES3, FRMD3, HARS1,
PGAM4, SRRT, SLC25A5, SF3A3, PPY, BCL2, ETV4, SLC40A1, SNX3, IMMT, LYAR, GSTP1, TRAP1, MRPL37, MRPS21, TMED3, MRPS25, UBE2E1, EIF6, C2CD5, AFF3, SEC23B, AP2B1, FUT7, SLC36A4,
NKRF, FLOT2, CLTCL1, DHX33, FAM234A, CAP1, NPM3, RCL1, YWHAG, DIXDC1, PGK1, ADAM15, PPM1G, AP5B1, SNRPC, FARSA, MYADM, CALM1, PPT1, POLA1, PDHA1, WDR90, NDUFS3, PPP1R9B, AK4,
GTF3A, SCARB1, MTARC1, SATB1, MRPL57, PYDC1, RUVBL2, SDHC, CALR, SEPTIN11, ANKRD27, HSD17B10, TRA2B, DPH2, MRPL15, BRIX1, NCOA3, TIMM23, QDPR, DENND1A, AKAP1, QARS1, PTDSS1, INPP5D, VIT,
PHF7, MRM1, E2F3, UBAC2, PES1, DDB1, PRPS1L1, GNB1, P2RY8, ALDOC, ATP5MC3, PGM2, PCCB, YBX1, SMC1A, NSF, MFSD1, PRLR, TIMM17A, NME1-NME2, BNIP2, SUB1, CD163L1, TUBGCP5, RMI2,
PCID2, WASF1, MOSPD3, RDH11, SLC17A9, DGCR2, ZMYND8, DDX41, ANXA6, LARP1, PYGO2, UBE2G2, WDFY4, CBX3, HMGB3, FSCN1, PSMD12, GLYR1, IL17RA, DDX56, DHCR7, TPGS2, GPATCH4, MRPS15, XPO5,
RRP7A, GSE1, CBX1, SPTBN1, RRM1, ST8SIA4, UQCRFS1, FDFT1, EMILIN2, LPCAT1, MTRR, EEF2K, SURF4, PMPCA, ERLIN1, ARF3, TMEM147, EIF3B, PUS7, HMGB1, MDN1, THOP1, NLRP3, FKBP5, GART,
HDAC1, NEU3, ZNF512, CYB561A3, PRPS2, SLITRK5, NAT10, GSPT1, PRDX5, ACOD1, SLC16A1, PPP1R10, RRP1B, PDCD11, NREP, COA3, SF3B1, SLCO4A1, UNC5C, DYNLL2, AASDHPPT, GALNT1, TMA16, TMX2, PARK7,
ICMT, CHTF8, NOC2L, SIMC1, AHCY, STOM, NOP10, CALM2, PABPN1, GTF3C1, SLC39A8, EBNA1BP2, PLAC8, TMEM161A, HDAC9, BYSL, IRAG2, TSLIG3B, MEX3A, TNFSF13, NAA20, DCTPP1, PPM1F, LILRA2, NUP210,
ANXA2, NUDT16, DBI, JKAMP, SLC6A4, DCTN1, EIF4G1, MPO, SOAT1, USP5, EEF1E1, CDHR1, G6PC3, ERGIC1, ZNRF3, ANP32A, TPI1, SQLE, PAQR4, ADGRA3, STEAP3, POLR2B, TOP2B, EIF5AL1, AARS2,
CLEC5A, SLC25A32, RCAN2, SLC33A2, MACF1, H2AZ2, PSMC3, NFE2, HADH, IRF8, LTA4H, RRS1, SCCPDH, PTPRF, PTPN18, IRAK3, TIMM10B, HSPA4L, SURF6, POLE3, DNAJC8, POLR2G, CCR2, XXYLT1, PRDM15,
GYS1, LBR, DCAF13, FASTKD4, SNRNP200, DFFA, MLEC, ARHGAP17, WDR3, SMYD5, LAS1L, NOP16, LYRM7, NAA40, DARS2, NME1, ARL5C, BCCIP, PSMB2, UBE2Q2, PTPRE, SPTLC2, TUBB4A, NUDT5, SNRPB,
GAMT, AMER1, SNRPN, IL1RAP, PNRC2, UBA1, GAR1, CDC123, NUP188, CUL4A, POLR1E, NUP88, FADS2, SACK1H, SEMA3G, NAXE, RSU1, RPS26, HNRNPA1, PTPN7, ATP13A2, LAPTM4B, ANAPC1, ATP5IF1, H2AZ1,
ZC3H4, SLC19A1, UXT, ARHGAP1, EXOSC3, FOXRED1, PIK3R3, RNASE2, UCK2, RFT1, MGST3, FOCAD, UCHL5, NFYA, TUBB4B, DDX24, LPL, PREB, NPM1, MEST, RPL7L1, TOX4, IDH3A, NCOA4, PPIA,
SKA2, TEX261, PNO1, STARD7, GFI1, PHB2, CCT3, TMCO1, SNRPD2, AAMP, CLYBL, CHD1L, G3BP2, OSBPL5, ADISSP, HDGF, TMEM126B, UHRF1, BRI3BP, HNRNPM, SEPTIN9, GNG2, GOLGA8N, NOP56, TSPAN3,
EIF1AX, BMP8B, GLO1, HVCN1, UBA2, TCP1, ATP1B3, PHB1, ENO1, NHERF1, HHLA2, HMOX2, ZMPSTE24, XBP1, FAM32A, CTSC, BAZ1A, SLC2A5, CUTA, GNL3, PNN, ABCF1, ACTN1, TUBGCP4, SRSF9,
TFB1M, PRL, MBTPS1, NXPE3, MSN, GAPT, APBA2, EIF4EBP2, BLM, ENTPD1, GTF2I, NDUFV1, SRMS, ACTR2, NDUFAF8, NIFK, EEF1B2, APEH, PTPRA, MAPKAPK3, MOGS, VKORC1L1, ISG20L2, SMIM30, EEF2KMT,
ACAD9, PLIN4, LTV1, EXTL2, LRG1, NUS1, CSE1L, RPL6, UTP18, GPD1L, GGA2, VAMP8, DTL, CCT6A, ERCC2, ITGA4, KIF14, ERP29, POLR1D, DDX10, ALG1, DKC1, PRKDC, ATP5PO, HUWE1,
HLA-DRA, LY86, SUMO2, UBB, SPATA13, PRDX4, FES, SHANK1, CDCA7, KDM1B, UCP2, HDAC4, RIOX2, KANK1, MLLT1, ABHD14B, DNAJC11, APH1A, PTK2B, NME2, SFXN2, NCAPD3, ANAPC15, DUT, PCDHB11,
FCGR1A, MPLKIP, TXNDC12, UTP14A, DDX18, MYCBP, LMNB2, NRSN2, LDLR, TOMM6, CCT8, FTSJ1, CHD4, FKBP1A, PSMD2, SNX12, PHACTR3, PWP2, HEATR1, IFT57, TCF7L1, THOC3, TPP2, HEATR3, IVD,
TOMM5, ESYT1, FDPS, ILF3, CLNS1A, DHCR24, DMAP1, NLE1, KNOP1, COTL1, POLR3H, RGS18, PRDX1, ALYREF, TMEM138, HNRNPK, HNRNPAB, TYMS, TXN2, SNRNP25, H3-3B, MRPL50, GALNT2, COX4I1, NME4,
HSPD1, TBC1D2B, MCM6, CCDC86, TP53INP2, NOP9, ADSL, NCBP1, ADGRL2, POLD2, KDM5B, MSH2, SRSF2, TUBA1C, PCYOX1L, RPL8, HAL, PYGL, RPS7, EIF3I, IRX3, MS4A6A, MSTO1, RNASEH2C, DDIAS,
PODXL2, SLC35B2, KPNB1, TWNK, PTPRN2, MPZL1, ITGB1BP1, B3GALNT1, TSLIG3A, ANKLE1, C1QBP, PDIA6, PDIA3, SCFD2, ARHGEF6, PDCD5, SLC5A6, JADE2, LAMP1, PRMT5, NHP2, SEL1L3, RPS10, ATP5PB, PSMA6,
OGDHL, SLC25A3, SLC7A8, SSRP1, NUP155, HDAC2, PKN1, RAB44, CERS6, SNRPA1, LDHA, SACS, NDUFC2, ANKS1A, HMGN3, TUBA4A, MDH2, HSPH1, PPA2, UROS, DBN1, POLR3G, RCC2, SLC7A1, CDK4,
GNAI2, PIGN, PPARGC1B, CCT5, MGLL, TMBIM6, CHD7, ATXN10, MRPS16, DNAAF2, BTK, VDAC1, PAPOLA, PGAM5, MCM5, ALDH1B1, MAP7, NIPSNAP1, TMEM120B, SDHAF3, UNC13D, PNKD, HNRNPUL1, GLUL, RNASE3,
RABEPK, GATC, WDR77, AGTRAP, SFXN4, TMEM177, SIGMAR1, MRPL47, ARHGDIB, GANC, GNPDA1, PSME3, FAM162A, ATP5MF, RPN2, WDR4, HAT1, TUFM, LRPPRC, TLR2, COPZ1, TUBG1, HNRNPL, ACY1, LDHB,
EIF3A, HMGN1, SLC25A23, CCDC137, STMN1, CENPI, PEBP1, ATP5MK, PSMD7, PEX19, VPS72, PPIP5K2, RAB7A, SSBP1, OXCT1, POLDIP2, CDK2AP1, SLCO4C1, SFPQ, EIF3J, NUP160, MTHFD1, LRRC8C, CETN2, MCM4,
PPP1R14B, HNRNPC, RUVBL1, CRISPLD1, GRAMD4, EIF4G2, GASK1B, ACLY, SCGB1D1, SNRNP40, SEH1L, ZCCHC17, SLC39A14, MEN1, SOX12, CHST11, RAB32, NBEAL2, EID1, AKT2, LPCAT4, L3MBTL2, EIF4A3, USP39, RAVER2,
NOC3L, TCOF1, RANBP1, NLN, EIF3K, CHMP2A, UBR7, SEPTIN2, PUM3, PPP5C, EDEM3, RFX5, NARS2, NDUFAB1, SMARCC1, TRIM65, PRDX3, SOAT2, NOL11, NOL4L, UBE3C, POLR1A, GRAMD1B, DYNLL1, LMBR1,
TUBA1A, TIMMDC1, POLR1F, ANTXR2, SCUBE1, SHQ1, MRPL16, ATP6V0E1, CIDEB, CD81, BRCC3, SRGN, SLC37A4, SLC75A1, RPL15, HNRNPA3, CAPZA1, GINS2, SLC38A12, SET, SIRPB2, MMRN1, SLC43A3, MBOAT7, EIF4A1,
ELAC2, MAD2L1, CHD3, METTL2B, IDH2, ACACA, GPX7, TNN, EFTUD2, NELFCD, CBR1, CYCS, DHRS4L2, TARDBP, THAP12, SYNGR1, HSPE1, MARVELD1, SERPINB1, COLGALT1, CPXM1, ARRB1, TMEM43, PEX6, SLC25A12,
LARS2, SIRPB1, DLAT, WDR12, SLC43A1, FBL, MORF4L1, RIOX1, NAP1L4, TBC1D1, BIRC5, ATP2A2, ANKS6, DHX9, IPO5, PIGW, SPCS1, JPT2, EIF4E2, SLC22A16, SCD, CACYBP, HS3ST3B1, CCT2, ZFR,
ZDHHC3, TSPO, MTA2, SRPK1, ONECUT2, ATP2B4, SRSF1, PARL, POLD1, OGFOD3, HNRNPR, PSMD1, ZSCAN5A, SERBP1, TIMM13, MAGED1, RHOXF2, NDC1, ESYT2, MRTFA, TGIF2, PIKFYVE, KCNE5, EXOSC2, ALDH5A1,
NRROS, XRN2, RCC1, UGT3A2, SLC38A5, RPL7, ZWINT, FLII, COMMD9, HOMER2, RNPEP, JCAD, CDC7, GLYAT, RAB10, CLDN10, C1GALT1C1, EIF3C, PRCP, DCAF12, HBS1L, ISOC1, TASL, GRWD1, CDKN2C,
TOMM20, RNASE6, LRP8, CALM3, DOCK1, MYBBP1A, TBC1D14, KRTAP11-1, SRP14, RBM28, CYRIB, PARVB, AHSA1, PPP1R27, VARS1, IMPDH2, PFAS, DDX5, OTULINL, EMB, JMJD8, SCHIP1, ATP8B4, C8orf33, PM20D2,
SEPSECS, SNU13, INSIG1, CHSY1, WDR46, COL24A1, CCT7, XRCC5, INAVA, LMNB1, RUNX1, LSM4, DCUN1D5, ATP5MC2, RBMX, TOMM70, PLPPR2, COX5B, P2RY2, MUSK, PTGIS, SLC29A2, CHD8, SNRPE, RCC1L,
TM7SF3, OCLN, MRPL3, NPR2, DCTD, FEN1, ATP8B3, LYRM4, ATP5F1C, THAP11, CHCHD2, PPIF, FUBP1, TMT1B, ARFGAP2, AKR1A1, DEF6, LDLRAD3, NAA50, HTATSF1, PRNP, TMEM33, APLP2, PAICS, PFKM,
CLSPN, GTPBP4, PALM2AKAP2, CFH, CLN6, CD93, GMFG, S1PR3, YWHAE, SUPT4H1, ATP5F1A, PA2G4, MSRB3, PRRC2A, PDIA4, DIAPH1, FUT4, RASSF4, FAM78A, ZNG1B, PTCD3, EIF4E, POLR1B, ELOVL1, SLC35B4,
HNRNPA2B1, PSMG1, MCM7, RASGRP2, STIP1, ZNF664, MEF2D, MAPK14, MRPS34, MTMR4, DNAAF5, HERC2, KHDRBS1, VGLL4, NOL6, SLC1A3, STT3A, OSTF1, ATIC, CPM, GTF2A2, DARS1

Study: GSE199204, GSE211619
